Organism: Homo sapiens
Source: Enrichr library RNAseq Automatic GEO Signatures Human
Set type: genes differentially expressed between conditions of a GEO RNA-seq study

Up-regulated or higher (250):
A4GALT, AASS, ABCB4, ACAP1, ACCS, ACHE, ACKR1, ACOT1, ACSL1, ADD2, AK1, AK7, ALDH1A1, ALDOC, ANGPTL4, ANKH, ANKRD20A11P, ANKRD20A9P, APLNR, APOL3, AQP1, AQP3, ARHGAP19, ARHGAP26, ARHGEF17,
ARHGEF37, ARL6IP1, ATG3, ATG9B, ATP7B, B3GNT7, BACE2, BBS2, BCAM, BEX1, BNIP3L, BSPRY, C1orf115, CA1, CADM2, CALB2, CAND2, CAPN5, CAPRIN2, CARNS1, CBX7, CCNDBP1, CD40, CDH1, CDK14,
CDK19, CENPH, CHD1L, CPOX, CPSF1P1, CPVL, CREB3L1, CRYL1, CYP4V2, DDO, DEMA1, DES, DGKA, DHX58, DMBX1, DNAJA4, DYNC2I1, EGLN1, EGLN3, ENO2, EPB42, EPSTI1, ESR2, EVPL, FAM157A,
FAM162A, FANCD2P2, FCGRT, FGF11, FOXO3, FZD1, GCH1, GCNT2, GFOD1, GLIPR2, GNAZ, GPR155, GPR161, GPSM2, GPT, GTF2IRD2, GTSF1, H1-0, HAUS3, HBB, HBD, HOMER2, HSBP1L1, HSD11B2, HSD3B7,
HYI, IFI27, IFI44, IGHD, IMPA2, IRS2, ITGB3, ITGB7, ITPR3, JAK2, KCNJ12, KDM4C, KIAA0040, KIAA1671, KIF21A, KIF26A, KLHDC8A, KLHL7, LIMS3, LINC02693, LINC03040, LOC102724594, LONRF2, LOXL4, LRP1,
LRRN2, LTBP1, LTF, MAP3K5, MAP7, MGLL, MMD, MPP7, MSRB3, MT1E, MT1F, MT1G, MT1H, MT1L, MT1M, MT1X, MT2A, MYOM2, N4BP3, NAP1L2, NBL1, NBPF3, NDRG1, NECTIN1, NEURL1B,
NFIX, NLRP2, NT5C3B, NUDT16L2P, NYNRIN, OPTN, OSBPL2, PAIP2B, PC, PCDH1, PECR, PFKFB4, PFKM, PGAP4, PGK1, PGM1, PITX1, PKD1P5, PLAAT1, PLEKHH3, PLXNB2, PPBP, PPFIA4, PPP2R5B, PRC1,
PRR34, PRX, RAB11FIP4, RAB27A, RABGAP1L, RADX, RANBP10, REC8, RFPL2, RGS6, RHCE, RHD, RIMS3, RP11-1070B7.2, RP11-1070B7.3, RP11-1212A22.4, RP11-756P10.3, RPL3P2, SACK1D, SCARB2, SDC4, SEC14L3, SEC14L4, SERPINE2, SH3PXD2A,
SLC16A3, SLC18B1, SLC22A16, SLC22A4, SLC22A5, SLC25A15, SLC25A37, SLC25A42, SLC6A8, SLC7A8, SNCA, SNTB1, SPARC, SPTLC2, SQOR, ST6GALNAC4, STXBP1, SYBU, TACC1, TAFA2, TCEA1, TEKT4P2, TET3, THOC3, TLE4,
TMEM204, TMEM233, TMEM9, TMOD1, TNS1, TNXB, TPM1, TRIM10, TSKS, TSPAN17, TSPO2, TTPAL, TUBA4A, TUBB2A, TXNIP, VASN, VWF, WASH6P, YBX2, YBX3, YPEL1, ZDHHC2, ZNF211, ZNF620, ZNF718

Down-regulated or lower (250):
THBS1, SLC35F2, VWA5A, FMNL1, SGK1, RP11-169K16.8, CTSS, ANXA6, HEY1, MAGI3, TIMP3, SYNGR3, RPSAP53, ECM1, SLC6A19, COL4A5, IGF2BP1, TPSD1, IL40, SELPLG, HBG2, RAB31, EPB41L2, USP32P2, CALHM6,
CERK, RGS20, SNX33, FBN1, PRG3, ADORA2A, KIFC3, LPAR5, APOE, WNT5B, ADORA2B, CSF1, PKM, GCSAML, RUNX3, EGR1, TMEM176B, DAPK1, CTSG, AZU1, GDF11, CELF2, CXCL8, AC244489.1, RP11-343H5.4,
SPRY2, EXOSC3P1, PRAG1, AVPI1, PNMT, TBC1D4, CLEC11A, SH2D2A, CCL2, CD74, SPRED2, RASAL1, AMIGO2, GNAI1, RASSF5, HBZ, NR4A2, EIF2S3B, GATA5, CNN2, CXCL3, UBASH3B, CTTNBP2, IGF2, NEFH,
PALM2AKAP2, AMHR2, PLPP1, LYZ, CD276, PLP2, LCP1, ENPP3, TMEM51, HOMER1, KRT19, BCAR1, LAMC1, HLA-DRA, DUSP5, GAS7, ELANE, AHNAK, PTPN6, BTN2A2, IL2RB, LIN28B, DLC1, CTSC, HBE1,
CPED1, SERPINB6, HSPA12B, RP11-195E2.2, WDR18, CBS, SLA, TUBB6, CAVIN2, PIMREG, RERE, STON2, CXCL2, TRIB3, NTN1, PDLIM4, GADD45B, RDH10, PITPNM2, LEF1, HMGA2, FAT1, ANXA1, C12orf75, GBP4,
ARHGEF11, RP11-1319K7.1, MATK, GALM, SLC10A4, PLEKHF1, SMN1, CD69, FCN1, CYP1B1, NQO2, NR4A3, SOX21, AQP2, SLCO2B1, MELTF, CH17-478G19.2, LGALS1, TRIO, CCL3, SOWAHC, GATA2, NKG7, SP6, CSF2RB,
HPGD, ANXA5, VAV1, IL2RG, ACTG1, RALGAPA2, NDST1, TREML2, DOCK2, HLA-DRB5, ARHGAP25, DIAPH2, COTL1, PRXL2A, CREB3L3, RP4-765C7.2, GCNT1, UBE2E2, RRP1B, GABRE, EGR3, ZFP36, KSR1, TAP2, CD33,
ZNF521, GEM, IGF2BP3, PDE3B, MBOAT7, RRAS2, CLCF1, RP11-461G12.2, HPGDS, CXCR3, MPO, NQO1, FBXO41, IFITM3, TRBC2, DRC8, AC004556.1, PAPPA, TESPA1, CD70, SUSD3, SLC2A3, HCK, SPRY1, BAIAP2,
CTD-2544L4.1, NPTX1, TTYH2, PRTN3, ID2, SEPTIN9, MAPKAPK3, ANXA2, DOCK8, DNMT3B, TPSB2, PHLDA1, CARD9, HS6ST1, CHD7, GPS2P1, MFGE8, TRIB1, OSM, AGAP3, IL4R, S100A8, ICAM4, EGR2, CRIM1,
NR4A1, CNRIP1, FJX1, ITGA5, CORO1B, LAT, TRPV2, NAB2, PNPLA4, NDN, C1QTNF4, FHL3, RPL5P25, CBFB, IER3, CALB1, FOS, FOSB, SPRY4, INPP1, OSBPL6, SCML1, CREM, WT1, CCDC136

Gene set: Hemoglobin Switching Lin28B-Mediated Bcl11A GSE118359 1
Study: GSE118359
